Set: CPC012 HA1E 6H-BRD-K86269644-10.0
Species: Homo sapiens
Database: Enrichr library LINCS L1000 Chem Pert
Set type: genes differentially expressed after treatment with a drug or compound
Resource: https://clue.io/

Up-regulated or higher (83):
ACAA2, ACD, ADAR, AGL, ALG12, ALOX5AP, ANAPC13, ANK1, AP1S1, APMAP, ARID4B, ATP2B1, CASKIN2, CCND2, CD163, CDC14B, COPS7B, COPZ1, COPZ2, CRTC3, CRY2, CTSE, DCAF11, DDX31, DEFB1,
DKFZP434A062, DKK3, DNMT1, ENPP1, EPHA3, FERMT2, FGFR3, GAPDH, GSTM1, HACL2, HLA-DRA, HMGA2, HUNK, HUS1, IFT74, IGF1R, IGHM, IL27RA, INTS9, ITGA4, JMJD7, KANSL2, KDM4B, KNG1, KPNB1,
LEPR, MACO1, MARCHF1, MPZL1, MRM1, NALF2, NCR1, NEU2, NPEPL1, NR3C1, P2RY2, PATJ, PDK3, PLEKHH3, POLR2I, PPP1CA, PTPN21, PTPRC, REEP4, RPA1, RREB1, RTN3, SFRP1, SOX11, SRCAP,
TAX1BP1, TBC1D1, TCP11L1, TFF1, TIMP3, WASHC3, XK, ZNF365

Down-regulated or lower (23):
ADCY2, ADH7, ATXN7L1, BABAM2, BAHD1, BIN1, BMP7, CDC6, CHI3L1, CPS1, CPS1-IT1, CRYZ, CYP1A1, DHX29, FH, FXR1, GABRA4, GPATCH8, HCG4B, MOK, PTPN1, SCRN1, TOP2A
